Gene list: LJP006 BT20 3H-MK-2206-3.33
Species: Homo sapiens
Database: Enrichr library LINCS L1000 Chem Pert
Set type: genes differentially expressed after treatment with a drug or compound
Resource: https://clue.io/

Up-regulated or higher (39):
- CD9 (CD9 molecule)
- SPRY1 (sprouty RTK signaling antagonist 1)
- EPS8 (EGFR pathway substrate 8, signaling adaptor)
- ERBB3 (erb-b2 receptor tyrosine kinase 3)
- TLE1 (TLE family member 1, transcriptional corepressor)
- RGL1 (ral guanine nucleotide dissociation stimulator like 1)
- CXADR (CXADR cell adhesion molecule)
- SERINC5 (serine incorporator 5)
- IL1R1 (interleukin 1 receptor type 1)
- ISYNA1 (inositol-3-phosphate synthase 1)
- DLK1 (delta like non-canonical Notch ligand 1)
- AREG (amphiregulin)
- CHI3L1 (chitinase 3 like 1)
- CEBPD (CCAAT enhancer binding protein delta)
- ETV1 (ETS variant transcription factor 1)
- MT1M (metallothionein 1M)
- HBP1 (HMG-box transcription factor 1)
- TFAP2C (transcription factor AP-2 gamma)
- DUSP6 (dual specificity phosphatase 6)
- GULP1 (GULP PTB domain containing engulfment adaptor 1)
- TCF7L2 (transcription factor 7 like 2)
- PDE4B (phosphodiesterase 4B)
- TES (testin LIM domain protein)
- DEPP1 (DEPP autophagy regulator 1)
- DNAJC12 (DnaJ heat shock protein family (Hsp40) member C12)
- PDGFRA (platelet derived growth factor receptor alpha)
- ARID5B (AT-rich interaction domain 5B)
- TNFSF10 (TNF superfamily member 10)
- VAV3 (vav guanine nucleotide exchange factor 3)
- FZD6 (frizzled class receptor 6)
- SOX4 (SRY-box transcription factor 4)
- PDK4 (pyruvate dehydrogenase kinase 4)
- ADIRF (adipogenesis regulatory factor)
- GRB7 (growth factor receptor bound protein 7)
- SELENOP (selenoprotein P)
- KCNJ2 (potassium inwardly rectifying channel subfamily J member 2)
- FGG (fibrinogen gamma chain)
- IGFBP5 (insulin like growth factor binding protein 5)
- ZNF395 (zinc finger protein 395)

Down-regulated or lower (13):
DPYSL2, FCER1A, GATA2, HBEGF, HES1, IGHD, LGALS4, NPR3, OLFM4, SMAD3, SRSF6, TCN1, TUBB2A
